Organism: Homo sapiens
Source: Harmonizome dataset LINCS L1000 CMAP CRISPR Knockout Consensus Signatures
Set type: gene perturbation
Association: gene-gene associations by differential expression of gene A following perturbation of gene B
Measurement: gene expression by L1000 assay

Increased expression (250):
GNAS, DNAJA3, ARID4A, TENT5A, FBXO11, CHAC1, HBB, FLRT3, PTGS2, SSBP2, PLK1, TMSB15A, RRS1, GJA1, METRN, CADM1, LAMP5, SCNN1A, ITM2A, NRN1, PRDX2, PAN2, GGH, TNNT1, KRCC1,
DEFA4, SCD5, CASP2, CEACAM6, MECOM, HOXB7, SNAP25, TFDP1, SLC38A2, ELANE, PNN, IGFBP5, ID2, ID1, CRISP3, E2F8, LOX, KIF20A, TSPAN13, BTBD3, NSA2, MSX1, MS4A3, SLC35E2B, NPY1R,
BEX1, MAT2A, POSTN, RRAGA, CLEC2B, NPTX1, CDCA4, CXADR, NTS, ERAP2, PRR15L, SFTPD, CRIP2, RCN2, CLC, LMO3, GULP1, RALB, SST, TMEM70, UCHL1, C7, TSPAN7, HILPDA, OLFM1,
CFI, PSMD6, NUDT9, CLIC5, CEACAM8, COMMD10, PSMA7, FBXO5, MID1IP1, PCBP1, CADPS2, TMEM47, NECTIN3, CTSV, PLPP1, FKBP1B, TMEM126B, PLP1, DHFR, OIP5, STOM, MPZL2, SPC25, CD302, MDFIC,
SFTPC, AOC1, PCYOX1L, LRRC17, ACYP2, DCPH1, NHERF1, DMTF1, DMAC2L, GPI, ATP2A2, POLE2, SLC25A5, ATP1A2, IGF2BP3, HERPUD1, SKIC8, LUM, SPTSSA, ESRP1, ANKS1A, HOXB6, DMD, AQP4, SPARC,
LRIG1, SLC4A4, AURKB, RNASE2, BLTP2, KIF23, OPHN1, ESPL1, PCSK1, SPAG5, SMYD2, GPM6B, SRSF7, HINT1, SLITRK5, GRIA2, CACNA2D2, GSTM3, MYH10, NDUFB6, TCIM, HNRNPA3, EDRF1, MNAT1, CYTL1,
CAPRIN1, NUP85, MGP, ESR1, HOPX, NRGN, MACIR, MPO, EPCAM, MYH11, OLFML3, PLPBP, NR2F2, CA2, NETO2, RPN2, COPS2, RPS6KA5, NEIL3, RIDA, ADAM19, COL5A2, DDX46, HMGN1, FCN3,
SEMA3A, SFTPA2, B3GNT2, PKIA, SEC11A, SH3YL1, FDX1, NQO2, FAM120A, PDIA3, COX5A, GINS1, FOXM1, NREP, CXCL14, PPA1, IMPA2, GANAB, BPI, MPPED2, B3GNT1, TRAM1, FOCAD, GRB14, RGS4,
USP13, EIF1, CYP4B1, MAP2K6, GOLGA8A, ASF1A, SRSF1, CALCB, WASF1, CCNA2, PMS1, ABCA8, ASRGL1, HADHA, ID4, RNF130, DIAPH2, ADD3, TROAP, TIMM8B, SUCLG2, TMEM164, LYVE1, GPR37, LCMT2,
SMARCA1, CAMP, HNRNPH3, KLHL23, VSNL1, ATP5MG, BST2, MKI67, RSL24D1, PAM, AUTS2, RAP1GDS1, NPTX2, ISOC1, GNAI1, ALG5, GNB1, TSPAN12, GATD3, AKAP7, NDUFB5, LRRN3, REEP1, CDCA3, DDX17

Decreased expression (250):
HMGCS1, KRT14, TIMM17B, KRT7, SRC, CYP1B1, CXCL13, ZNF91, HSPB1, KRT15, TRIM29, HLA-DQA1, PIP, IKBKE, HSPA1A, POU2AF1, TFF1, MMP7, PDZK1IP1, CSTA, KRT81, KRT17, RBM3, STAT3, ATP6V1D,
BIK, AKAP8, AIM2, KRT5, MSMO1, GABRP, AZGP1, BASP1, MSMB, CCL20, GSDME, CD79A, CCL5, TNFAIP3, LTF, MDK, MUC5B, ISLR, CCL19, KYNU, TGFA, GZMK, SFRP1, MMP9, KLHL24,
ZNF430, HSPA4L, CD8A, WASHC4, BLNK, EMP3, AKR1B10, NUPR1, GLS, STK26, PLEK2, SYNM, PALLD, SQLE, SIK1, ISG20, TMC5, LTB, FTH1, TXLNA, DLK1, TUBB2A, TSPO, UROD, JUNB,
DNAJB2, DEPP1, VNN1, GZMA, IL7R, BHLHE41, CFB, PXDC1, SLAMF7, LOXL1, LMNA, CXCL8, PERP, DIPK1A, LCK, PSME4, CRYAB, BTK, CYP51A1, H2BC12, F3, SOD2, KMO, DUSP5, RTN1,
CD3D, SRD5A1, IL32, TBC1D9, MS4A1, TOX3, LITAF, KCTD12, IRF6, IL18, CD27, CTSZ, KRAS, CD9, SOCS1, TIMM22, DEGS1, DSP, C1S, SHTN1, ZKSCAN1, TARP, FSCN1, PRR5, PRSS21,
AKR1C2, ATP2B1, SPRED2, BIRC3, RHOC, AKAP8L, SDCBP, CHI3L2, AMIGO2, PROM1, ROBO1, OPTN, CTSK, COG7, CX3CR1, RIOK3, TNFRSF9, NTRK2, DRC9, CARD10, PBXIP1, CXCL10, ABCC3, TNFRSF10B, RIN2,
ZC3H12A, WSB2, SPON2, GADD45A, LDOC1, LCN2, LIMK2, NKX3-1, PEG3, NKG7, FOSL2, RRAGC, RAB29, TLR4, HSPH1, SOX9, CD84, TAX1BP3, GEM, CAPG, PSMD3, PQBP1, CYP27B1, WDR45, PTK2,
CLCA2, MED22, IFNGR2, SLC7A11, SSX1, CDKN1A, KRT16, TWF1, PIK3IP1, BSDC1, HNMT, GNPTAB, PPFIBP2, KLF2, DSE, STAT5A, PTGES, NPL, ELOVL1, EMC3, LAT2, SLC12A2, TYMP, IL15RA, CD52,
ARAP2, R3HDM4, GSDMB, RNPS1, POLR2D, ADAMDEC1, IL7, ADAM12, CD86, ELF5, RAPSN, SMURF2, S100A7, PLCG2, ANPEP, IFIH1, SULT1C2, LSS, DRAM1, CLMN, LBH, ADAMTS1, SDC1, PSAP, ADAMTS5,
RAB7A, TNFAIP8, NIPBL, SLC35A2, GUCY1A1, DNAJC6, C3, GOLPH3, TBC1D8, ASS1, DAP, ITGAV, ITGB4, TAGLN2, EFHD1, PRKCA, TCF20, GRAMD2B, DNM3, PSEN1, RBM47, TUFT1, OSBPL8, SLC38A1, KLK5

Gene set: C8B
complement component 8, beta polypeptide. This gene encodes one of the three subunits of the complement component 8 (C8) protein. C8 is composed of equimolar amounts of alpha, beta and gamma subunits, which are encoded by three separate genes. C8 is one component of the membrane attack complex, which mediates cell lysis, and it initiates membrane penetration of the complex. This protein mediates the interaction of C8 with the C5b-7 membrane attack complex precursor. In humans deficiency of this protein is associated with increased risk of meningococcal infections. Alternative splicing results in multiple transcript variants. [provided by RefSeq, Jun 2013] (NCBI Entrez Gene Database, 732)
Link: https://ncbi.nlm.nih.gov/gene/732
